Organism: Mus musculus (genes given as human orthologs)
Source: Harmonizome dataset RummaGEO Gene Perturbation Signatures
Set type: gene perturbation
Association: gene-gene perturbation associations by differential expression of genes across RNA-seq samples from NCBI GEO
Measurement: gene expression by RNA-seq

Increased expression (342):
ABCA12, ABLIM1, ACTA1, ACTN4, ADAM19, ADAM23, ADAM9, ADGRL4, ADM, AKAP12, AKAP5, AKT1S1, ANGPTL1, ANKRD27, ANXA3, ANXA5, AP1S2, APPL1, ARFIP1, ARHGAP21, ARHGAP45, ARK2C, ARNT2, ASS1, ATP13A3,
ATP6V1G3, B3GALNT1, BATF2, BHLHE41, BOD1L1, C1orf198, CADM3, CADM4, CALM3, CAP1, CAPZA1, CAPZB, CASP9, CAVIN2, CCDC200, CCDC27, CCDC6, CCL28, CD151, CD80, CDC42, CDR2, CERS2, CFAP92, CGGBP1,
CHRNA1, CKMT1B, CMTM6, COCH, COL11A1, COMP, CORO1C, CORO2B, COX18, CREB5, CRYBG3, CTBP2, CTNNAL1, DCAF10, DCBLD2, DCUN1D1, DDAH1, DEF6, DGKH, DISC1, DISP1, DLEU7, DNAAF3, DOP1B, E2F6,
EBF2, EBF4, EFCAB7, EFS, EGFLAM, EID2, EIF4E3, ELF2, EPB41L3, EPHA1, EPHB2, EPS15, ERFE, ESYT1, ESYT3, F2R, FABP12, FABP4, FAM107B, FAM89A, FHAD1, FHDC1, FKRP, FKTN, FLOT2,
FOXG1, FOXJ3, FPR1, FRMD4A, FSCN1, FZD5, GALNT18, GARRE1, GDF15, GIPC2, GJA3, GLDN, GLIPR2, GLO1, GLS, GNAI3, GNG12, GPATCH1, GPR149, GPR63, GUCY1A2, GULP1, H2AC4, HEPH, HLA-DMA,
HOMER1, HOXA3, HOXA4, HOXA5, HS2ST1, HSPB1, HVCN1, IFNAR1, IFNGR2, IKZF5, IL1R1, IL27, IL36R, IQGAP1, ITIH5, ITPRID2, ITSN1, JRKL, KCNK15, KCTD5, KIAA1958, KIF1A, KIF5C, KIRREL1, KPNA4,
KPNA7, KRT20, LNPEP, LOXL3, LPL, LRRN4CL, LUZP1, LYPLA2, M1AP, MAB21L1, MAN1A2, MANSC1, MAOB, MAP1B, MAP3K5, MAP3K7CL, MAP6, MAP7D3, MAPK8IP2, MBL2, MBNL2, MCL1, MECOM, MEF2D, MFN1,
MICU3, MLXIP, MNMIP1, MOB2, MORC3, MRAP, MRAP2, MRPS12, MSI1, MTCH1, MTPN, MYCBP2, MYH2, MYORG, NAALAD2, NDN, NKX3-1, NNAT, NNT, NPNT, NRIP1, NRXN2, NUAK1, NUAK2, NUDT17,
NUMBL, OLFML2B, P2RY14, PAPPA, PARP8, PAX3, PCDHGC4, PDGFD, PDPK1, PFKP, PGLYRP2, PHACTR1, PHACTR4, PHKG1, PHLPP1, PHTF1, PICALM, PIK3C2A, PIK3CA, PIK3CD, PITHD1, PKN1, PLEKHF2, PLPP1, PLXND1,
POPDC2, PPARD, PPARG, PPP1R12C, PPP1R2, PRDX5, PRKAA2, PRSS36, PSMA8, PSMD8, PTPRJ, RAB19, RAB6A, RAC3, RAMAC, RBFOX1, REEP2, REXO2, RGL1, RGS6, RHOA, RHOC, RND3, RNF141, RNF19B,
RNF38, RUNX1T1, RXFP3, RYK, S100B, S100PBP, S1PR3, SALL1, SCEL, SDC3, SEMA7A, SEPTIN11, SETBP1, SETD7, SH3GLB1, SIPA1L1, SLC1A6, SLC25A25, SLC25A43, SLC25A45, SLC25A51, SLC35A3, SLC4A4, SLC5A7, SLC5A8,
SLC6A17, SLC7A7, SMIM15, SMIM3, SMPD3, SNAPC2, SNCG, SNX22, SNX30, SNX4, SNX7, SORBS2, SP100, SPEN, ST7L, STOX1, STX12, SUCO, SUMF2, SWAP70, SYDE1, SYF2, SYT10, SZRD1, TEAD1,
TEX22, TFEC, THOC6, TLN2, TMCO4, TMED5, TMEM267, TMEM50B, TNK2, TOLLIP, TOX2, TRAPPC2, TRAPPC3, TRNP1, TRPC4, TRPM5, TRPV2, TSHZ2, TSSC4, TTYH2, TUBA1A, UBE2D3, UBE2L6, UBE3A, UBTFL1,
UCHL1, UFD1, USP25, USP33, VANGL1, VDAC2, VWDE, WASF2, WDFY1, WNT2B, WTIP, YARS1, ZBTB7B, ZDHHC13, ZDHHC18, ZFHX4, ZNF865

Decreased expression (245):
DDX59 GRAMD1B TRABD SEPTIN6 MPST FAM227B DNAH11 NRIP2 TFE3 PLCL2 PNPLA6 DYM SACK1H STEAP1 PLEKHO2 CEBPA SEPTIN9 COPS3 PANX2 BLOC1S1 KANSL2 AASS SGK1 RBCK1 TMEM106B
PCDH19 LAPTM4B TSLP RGS20 FLI1 STC2 GUCA1A VSTM2B PTPN13 DIXDC1 KCNMA1 GJB3 MTARC2 ATP1A3 ABHD12 GUCA1B PPEF1 SLC27A6 ZIC1 QPCT FBXL6 ECHDC1 ANTXRL ADH7 RNF130
AEBP1 PCYT1B CFAP69 SOX12 MTM1 KIAA1217 DACH2 LMBRD1 SYT13 OCIAD2 SYNRG STEAP3 TOB1 ECHDC3 INPP1 FIG4 EMILIN2 FRAS1 RPS6KL1 FIBP HES6 CRB2 STEAP2 PFKM TARM1
RFK PEX16 TARS1 CFAP96 SHC4 HDDC2 EPHA4 CIB2 GREM1 PLTP TRERF1 CD24 CEBPB TOMM34 RABEPK AGAP1 CFAP90 RAB11FIP1 SMARCC2 SRD5A3 CXADR USP3 FBXO7 PLEKHM1 CLMP
NMNAT2 GRAMD4 NREP NRK MATN2 RNF167 AMDHD2 SIGLEC15 PXYLP1 SYNE2 CADM2 PARD3B GJB4 IGF2BP1 COL4A6 FBXW5 PRDM6 EID1 NSMF MAN2B1 LPAR1 IL1RAP NOTCH4 TIA1 CD1D
CP IFT56 RGS2 PCOLCE2 ARHGAP20 DTWD1 IKBKE DESI1 HPS1 COL7A1 PHF20L1 USP6NL FAM32A ENPP1 DMRTA2 ZC3HAV1 GFRA4 TLCD1 TMEM98 TNNT2 JADE2 DDRGK1 KIF18A ZNF740 PEX12
BTG1 ZFPM2 PCDHGC3 ARRDC3 FGF5 ABCA7 FOXD1 SHISA7 ODAPH SLC16A13 GSTZ1 NDNF ACO2 GLIS3 COL10A1 FRY CD109 ESR1 SEMA3C AAGAB KIF21A CXCR6 TBC1D32 EPS8 WWC1
WWP2 TRMT11 MSX1 XPR1 GCC2 TBX1 MMP24 PCDHB14 SIAE WNT2 AP4M1 XDH ZHX1 SAPCD1 GLIS1 ADM2 ACP6 MAGI3 NEURL1 DOC2B DKK2 PELI3 KLK4 ITPKB FGF7
SULF2 ARSB ADCY7 RBPMS2 LGR6 CAVIN4 DEMA1 FLT1 TRMT2B RALGPS2 RAB36 ST6GALNAC3 LTBP1 ISOC1 NICOL1 NOD1 PRICKLE2 XKR5 CNGB1 SYT6 CERK MMAB IFT70B HOXB9 TCF24
MAMDC2 RAB27B DPM1 DCPH1 PFKFB4 IRX2 ELMOD3 FNTA ASTN2 MYRF FGF14 RAB3GAP1 NHSL3 TNXB NOTUM CLEC16A PRRX2 PGF C6orf132 CCSER1

Gene set: GSE225656_2_v_1_tsc2_mouse
tam 66 wt f replicate 39 lung cell line mvpc strain c57bl6/b129 mix vs tsc2 ko f replicate 39 âµl lung cell line mvpc female strain c57bl6/b129 mix / (RummaGEO, )
Study: GSE225656
Link: https://rummageo.com/term-search?q=GSE225656
